Organism: Homo sapiens
Source: Enrichr library Sciplex Drug Perturbation Signatures 2025
Set type: genes differentially expressed after treatment with a drug or compound
Resource: https://jaspar.elixir.no/

Up-regulated or higher (500):
ABCA3, ABCB1, ABCF1, ACBD6, ACER3, ACTR3C, ACYP2, ADAM10, ADCY8, ADGRB3, ADGRE5, AFF1, AFF4, AGO1, AHCYL1, AIG1, ALDH1A2, ALG3, ALKBH5, AMN1, ANKFY1, ANKIB1, ANKRD10, ANKRD28, ANO6,
ANP32A, AP1S2, AP3M2, ARAP1, ARFGAP3, ARHGAP22, ARHGAP5, ARHGEF12, ARID1B, ARID3A, ARPP19, ARRDC3, ASAP1, ASCC1, ASH1L, ATF7IP, ATM, ATP6V0E1, ATXN10, BABAM2, BACH2, BCAP31, BMPR1A, BNIP3L, BOD1L1,
BRD7, BRIP1, BTAF1, CAMSAP2, CARNMT1, CASP8, CCDC138, CCDC18, CCDC91, CCND2, CCNL1, CCNT1, CCNT2, CCNY, CCT8, CDC42BPA, CDK13, CDK5RAP1, CDK5RAP2, CDKAL1, CENPC, CEP128, CEP20, CEP350, CEP83,
CEP85L, CERS6, CERT1, CFAP20DC, CHAF1A, CHD9, CHEK2, CKAP5, CLASP2, CLOCK, CLPTM1, CLPX, CLSPN, CMC4, CNKSR3, CNOT1, CNTNAP2, COG4, COP1, CPED1, CS, CSNK1D, CTSC, CTSD, CUX1,
CYBRD1, CYTH1, DARS1, DCAF1, DCAF6, DCP2, DDX17, DDX55, DDX6, DEF6, DEK, DGLUCY, DHX32, DHX37, DHX9, DIDO1, DMTF1, DMXL2, DNAJC12, DNAJC5, DNAJC9, DNASE1, DOCK8, DPM1, DROSHA,
DST, DYM, DYNC1H1, DYNC1I2, DYRK1A, EDARADD, EEF2, EEF2K, EEFSEC, EGLN1, EGR1, EIF2AK3, EIF3H, EIF4E, EIF4G3, ELOF1, ELP4, EMC3, ENOSF1, ENSA, ERBIN, ERCC6L2, ESRRB, ESYT2, EXOC6,
EYA3, F8, FAM13A, FAM184A, FAM241A, FAM91A1, FANCA, FANCI, FARS2, FBL, FBXL13, FCHSD2, FGF13, FHIT, FLNA, FLNB, FNBP1, FNBP1L, FNBP4, FNDC3A, FOXK1, FOXN2, GABRG3, GALNT15, GATAD2A,
GINM1, GMPS, GNAQ, GRB10, GSPT1, GTF2I, H2AC6, H2AZ1, HACD3, HADHB, HAUS2, HBG1, HBS1L, HERC2, HIC2, HM13, HNRNPU, HYCC2, IGF2BP1, IGF2BP2, IGSF1, IMMP2L, INO80, IP6K1, IPO11,
ITCH, ITGA5, ITPR2, IWS1, KANSL1, KAT6B, KAZN, KCNQ5, KDM6A, KGD4, KIAA0232, KIAA1328, KIF14, KIF21A, KIF2A, KLHL21, KLHL27, KLHL8, KNOP1, KYNU, LIMS1, LMBR1, LMNA, LNPEP, LONRF2,
LRBA, LRP6, LRRC4B, LRRC61, LRRC8A, LTN1, LYL1, LYRM4, MACROD1, MAP3K5, MAP4, MAPK1IP1L, MARCHF6, MAST2, MAU2, MBD4, MBD5, MBTPS1, MCM3AP, MCM8, MDM4, MED15, METTL15, MFSD11, MGAT5,
MLLT10, MPC1, MRPS35, MSH2, MYBL2, MYO1F, NCAM2, NCAPG2, NDUFAF1, NEBL, NF1, NFATC2IP, NFATC3, NIBAN2, NLRP1, NMU, NOD1, NOL3, NPEPPS, NPIPB4, NPR2, NSD3, NSUN6, NT5C2, NUDCD1,
NUMBL, NUP153, NUP214, NUP43, NUP54, NUP98, OLA1, OSBPL8, OXCT1, P4HA1, P4HB, PARN, PARP4, PCMTD1, PCNT, PCSK6, PCYOX1, PDCL2, PDE8A, PDLIM5, PDS5A, PDSS1, PEAK1, PFKFB4, PFKP,
PGPEP1, PHC3, PHTF2, PIK3CB, PISD, PKM, PKN2, PMEPA1, PNISR, POLK, POM121C, POU6F2, PPCDC, PPP1CB, PPP1R12B, PPP3CC, PPP4R2, PRAME, PRDX5, PRIM2, PRKAR2A, PRKCE, PRKRIP1, PROSER2, PRP4K,
PSMC3, PSPC1, PUDP, PWWP2A, QSOX2, RAB11FIP1, RAB27A, RAB31, RAB3GAP1, RAB6A, RAD51B, RAI14, RALGPS2, RAP1A, RB1CC1, RBBP8, RBM6, RBSN, RCL1, RFX7, RHAG, RIPOR3, RLF, RNF11, RNF138,
RPL13A, RPL14, RPL39, RPS6KA5, RRBP1, RRM1, RRP1B, RSF1, RSPH3, RSRC1, RSU1, RTCB, RTN4, RUNX1, RUVBL2, RYBP, S100PBP, SAE1, SATB2, SCD, SCG3, SCN9A, SDHA, SEMA4B, SENP6,
SERPINB6, SERPINB9, SESN1, SET, SETX, SFXN5, SIPA1L3, SLC12A2, SLC22A4, SLC2A1, SLC2A3, SLC5A3, SLCO2B1, SMAD2, SMARCC1, SMC5, SMURF2, SMYD3, SND1, SNF8, SNX9, SORCS1, SORT1, SP3, SPAG9,
SPC24, SPIDR, SPOP, SPPL2B, SQSTM1, SRFBP1, SRRM2, SRSF4, SSBP2, SSBP3, ST6GAL1, ST7L, STAT3, STAT5B, STAU2, STK38, STK40, STX12, STX3, STXBP5, SUGP2, SUMF1, SUPT16H, SYCP2L, SYNCRIP,
TAF3, TANK, TAOK3, TARBP1, TASP1, TBC1D5, TBPL1, TDRD3, TEX15, TGFBR3, THOC1, THOC2, TMEM156, TMEM165, TMEM192, TMEM263, TMEM38B, TMEM41B, TMEM50A, TMEM87B, TNFRSF1B, TPCN1, TRIP11, TSC22D2, TTC28,
TTF2, TUBA1B, TUBB, TUBB6, TXLNG, TXNIP, TXNL4A, UAP1, UBAP1, UBC, UBE2G1, UBE2K, UBE3A, UBE3C, UBR2, UBR5, UGCG, UHMK1, UNC13D, USP21, USP6NL, VAPA, VDAC2, VPS13B, VPS8,
VTI1A, WAPL, WDFY3, WNK1, WSB1, WWOX, XPOT, YY1, ZC3H7B, ZFPM2, ZFR, ZFYVE28, ZGRF1, ZHX1, ZMIZ1, ZMYND8, ZNF100, ZNF326, ZNF41, ZNF445, ZNF627, ZNF654, ZRANB2, ZSWIM9, ZZZ3

Down-regulated or lower (497):
HSPA5, RPL18, FBXL20, MON2, MBNL1, TPR, CWC22, MRPS18B, MARK2, PPP1R21, FRS2, TSPAN14, CDC42, IFT25, BAZ2B, PELI1, DNM2, SH3GLB1, ZNF609, CAMKMT, CELF2, TBC1D22A, DMXL1, YWHAB, AOPEP,
AGAP1, WDR26, USP24, TMOD3, HNRNPUL1, PRKAR2B, CYB5B, GOLIM4, ELAPOR2, CANX, RPL30, IMMT, MYDGF, RPL27A, PTK2, GGA2, CHML, PHB1, RCC2, RAB10, TES, TFR2, AP3B1, HIBADH, PRKCA,
PAFAH1B1, BCR, EIF2B3, OPA3, CTSH, PTGES2, NFKB1, DMD, ENO1, GORASP2, HIP1, NRDC, PPP2R5E, RTN3, WDR33, ANKLE2, MYO1E, BUB1, FAM13B, AGO3, ATP6V1E1, PRPSAP2, KHDRBS1, RBM15, ETV6,
KRT8, ZCCHC7, RPL15, ZNF721, CTDSPL2, CFAP161, CCDC88A, IGF2BP3, SPTA1, RHOT1, MIA2, BTBD1, CSE1L, ATXN7L1, RSBN1, ESYT1, EIF2S2, SLC25A33, MBTD1, TOP2A, ILF3, G3BP1, ITGB1, ABCC4, HSPD1,
HDAC8, ASPM, ATP2B1, ACSS2, YBX1, ZNF33A, SREBF2, GAPDH, DPP8, ATF7IP2, STAU1, XPR1, ELOVL6, AVL9, PAIP1, MAP2K5, CAMTA1, CCDC57, HP1BP3, ARF4, TIMP1, ZFC3H1, RPS6KB1, CBX3, TBL1XR1,
ARHGAP6, SRSF3, SYK, EPB41, PGRMC2, NR6A1, GPATCH8, ZSCAN5A, ZBTB38, PSMD2, SETD5, OCIAD1, GTSE1, AFG2A, GIPR, DDX50, GNPAT, TRIM24, CAB39, PDIA4, PPP1R12A, CRKL, HPCAL1, SSR1, URI1,
MOB1B, FAM222B, CORO2A, PRKD2, CASP8AP2, ABCB8, ZWILCH, AKAP11, CWC27, LRP8, DNPEP, DNAJB6, NSMAF, PAIP2, LDLR, SMCHD1, RPS25, ARL15, SRGAP2, SCAP, NDE1, PRPF40A, TRPS1, CCDC14, ABL1,
SGMS1, KRT18, TNPO1, IST1, MAST4, HSPB1, SDHB, PTP4A2, GAPVD1, THADA, RPS2, LRRFIP1, MAPKAP1, ABHD2, ZNF367, SPATS2, CCT3, TRIM33, ARHGAP12, RNF41, LETMD1, PDCD6IP, TFB1M, SH3BP5, LONP1,
SASH1, PPIB, USP32, RRAS2, LBR, BSG, SSR4, ERP44, RSL24D1, CANT1, SDCCAG8, KPNA3, DNMT3B, CENPE, MRRF, ELOC, ACADVL, STAT5A, PPM1H, RDX, FAM234A, GATAD2B, PABPC4, UBE2R2, TRPC4AP,
ZNF207, GCN1, FBXL5, ARFGEF2, CDK17, BMP2K, STAG2, SPTBN1, LNPK, KPNA6, EIF4G1, AXIN1, ST3GAL3, CBL, MAP3K14, CNOT4, YME1L1, RPS3, UQCRH, CHEK1, TNPO2, CUL5, KIAA0319L, GMCL1, SEC24B,
SCAF8, CAVIN1, VCL, SIL1, FAM135A, JMJD1C, SSR2, RPS8, SLC9A1, CARD11, NDFIP1, MACO1, HDAC2, FASTKD1, SCAND3, TPM3, SCAI, BRK1, HNRNPD, NUP205, YES1, PLCL1, RHEB, CBX5, CDC42SE2,
SLC38A1, IMMP1L, FOXJ3, TBK1, KDM5B, PPP1CA, LCORL, MTMR14, UVRAG, NBEAL1, TENM1, SEC31A, NSRP1, MLEC, SLC3A2, CENPF, CNOT10, CDC123, METAP1, PPM1F, PNPT1, SLC16A1, BZW2, KNTC1, FER,
TRAPPC8, MUSK, KDM2A, YIPF4, TRIP12, RAB28, DDX56, LMNB1, SQLE, HSP90AA1, KLHL23, RASA2, FAM168A, SMARCAD1, YTHDC1, FUBP1, SLC25A37, NCR3LG1, KMT2E, NRAS, ITFG1, KIF2C, TNRC6B, TMEM50B, RANBP9,
PTPN7, ANXA11, YWHAQ, ZNF212, CCAR1, GPHN, MEF2C, FAM117A, CLINT1, PIGN, PI4KA, DDX39B, DSTYK, CALN1, SENP7, ACTN4, CLIC4, ABL2, SOAT2, PPP6R2, PACS1, MYO18B, AMBRA1, RAD9A, TELO2,
HADHA, PRKCSH, UBE4B, RPL8, BCOR, NDRG3, ATF5, POLG2, PPHLN1, LARP1, ATAD3B, SERBP1, ERCC3, EML4, PIP5K1B, DBF4, RPS19, RICTOR, ANKRD26, VASP, WDR12, TEC, ACSL4, DIP2B, UBR4,
E2F3, RAP1B, PHKB, WARS1, STIM1, CYFIP1, ADIPOR2, ATP2A2, YEATS2, EPC2, CSNK1A1, POLR1E, EIF4B, GART, RASSF3, CHST11, NUP133, DAD1, MKNK2, MITF, COMT, SLC39A11, FBXO28, DFFA, NUP93,
HEATR5B, WTAP, BTBD2, TXNRD1, STIL, CALU, PCBP2, SLC25A42, TOP6BL, HMGCR, SSH2, ACIN1, RPL36, CUL4A, SEC63, SORBS1, SNX6, SNX5, FAM171A1, GPBP1, KIF20B, PTPRA, TBCE, AARS1, HBE1,
USP9X, MED13L, VIM, OIP5, NEDD4, SMIM44, TOP2B, CHD1, NBAS, CFAP251, PPARGC1B, RPL28, RPS5, TLE5, ATG5, SLTM, YTHDC2, SF3B3, ACO2, GNPDA1, FOXK2, CLASP1, PICALM, PHB2, MYO1D,
MSN, LTBP1, SLC1A5, ATP5F1B, H3-3B, GNB1, GPC5, TFCP2, AK1, VCP, MPHOSPH9, TPP2, PPRC1, MAML2, ARHGAP21, THUMPD2, BAZ1A, CHSY1, LRIG2, ATP2A3, RHOBTB3, GDA, TGOLN2, PXDN, THRAP3,
ZMYM1, RBBP4, POTEF, CRPPA, GAN, MEIS2, COPB1, HMGCS1, IARS1, PKIB, ANAPC16, NFATC2, RERE, PMM2, IPO5, RPS7, RNF8, HELZ, TET1, QRICH1, KHSRP, WDR27

Set: K562 TRICHOSTATIN A 10NM 24H
